ATPAF1
Homo sapiens, CM4AI KOLF21J CRISPRi Gene Perturbation Atlas, Harmonizome

Up-regulated genes (205):
A3GALT2, AADACL4, ABCA8, ABHD1, ADAM17, AICDA, AKR1C2, ALPK2, ANKRD20A1, ANKRD22, ANKRD52, AQP7, ARHGDIG, ARL13A, ARL5C, ARMC10, ARMH2, ASDURF, ASIC4, ATOH8, AVPR1A, BAIAP2L2, BCAN, BEST3, BPIFB1,
C16orf78, C19orf67, C1orf198, C8orf89, CALHM4, CARD6, CASP4, CATIP, CATSPER3, CCDC166, CCDC47, CD160, CD180, CDX1, CEACAM16, CEP57L1, CFI, CHIT1, CHRM4, CHRNA1, CIMIP2C, CLXN, CMTM5, CNTNAP1, COG1,
COL17A1, COPS5, COX6B1, COXFA4L2, CRX, CTNNAL1, CTSD, CTSE, CXorf58, CYP1A2, CYP27B1, CYP4B1, DAO, DDC, DEFB108B, DGCR8, DHX29, DLX2, DMRT1, DMRTC1B, DUXA, E2F6, EFCAB3, EFNA4, EMCN,
EMID1, EMP1, EPN3, ERGIC3, ERLEC1, FATE1, FBXW2, FCN3, FIGN, FMOD, FOXG1, FSHR, GAS2L2, GATA5, GFRAL, GLTPD2, GNAT3, GPR12, GPR132, GPT2, GRIK1, GRIN2B, HES2, HLA-DQA1, HLF,
HSP90B1, IL1R2, INPP4A, INTS14, KCNH4, KCNS1, LAMB4, LCN12, LGALS12, LOC114841035, LRRC3C, LRRC74A, LRTM2, LSP1, LTBP2, LY96, MAGED4, MAPK11, MCHR1, MGAT4D, MICAL2, MINAR2, MORC1, MR1, MRC1,
MRGPRX3, MRM2, MSMO1, MSX2, MTNR1B, MUC13, MUC22, MUCL1, NCMAP, NDST4, NFIX, NPAS4, OOSP4A, OPN3, OR1C1, OR2A1, OTOGL, P2RY6, PARP3, PCDHB1, PITX1, PKD2L1, PKP3, PLEKHG7, PPIG,
PPP1R13B, PRDM6, PRDM7, PRSS37, PTGDR2, PTGER2, R3HDML, RAB13, RAX2, RBP4, RFPL3, RP1, RPL10A, RPS6KA2, RTN4RL1, SDF4, SELPLG, SERPINB2, SERPINC1, SGSH, SIGLEC11, SIGLECL1, SLC2A7, SLC31A2, SLC36A3,
SLFN11, SLIT2, SMIM23, SMIM35, SOWAHA, SP100, SP8, SPATA31G1, SPI1, SPINK9, SPINT3, SYNGR4, SYT15, SYT7, SYTL4, TAS1R2, TBX21, TBX3, TLR7, TLR9, TMEM52B, TSPYL6, TTC36, ULBP1, USP17L2,
WNK3, WTAP, ZNF556, ZNF648, ZSWIM2
